CPC018 NPC 24H-m-chlorophenylbiguanide hydrochloride-10.0
Homo sapiens, Enrichr library LINCS L1000 Chem Pert

Set type: genes differentially expressed after treatment with a drug or compound
Resource: https://clue.io/

Up-regulated or higher (31):
DNAAF2, ZNF783, CHIC2, GPC1, H4C4, CHD3, DSP, ZNHIT6, TPD52L2, FOXG1, LSR, HAGH, ELK4, NALF2, DOCK6, PIN1, ZNF79, BAHD1, ANKRD36BP2, CYB5B, IFNA2, ZNHIT3, DDX4, ZNHIT2, ARHGAP25,
ESR1, RSU1, ZNF787, ADCY2, FMO2, ASIC2

Down-regulated or lower (43):
- ADCY1 (adenylate cyclase 1)
- ALAS1 (5'-aminolevulinate synthase 1)
- ASMTL (acetylserotonin O-methyltransferase like)
- ATP6V0E1 (ATPase H+ transporting V0 subunit e1)
- BTF3P11 (basic transcription factor 3 pseudogene 11)
- C14orf93 (chromosome 14 open reading frame 93)
- CCL18 (C-C motif chemokine ligand 18)
- CCR1 (C-C motif chemokine receptor 1)
- CDK10 (cyclin dependent kinase 10)
- DNMT1 (DNA methyltransferase 1)
- EPS8L1 (EPS8 signaling adaptor L1)
- ESR1 (estrogen receptor 1)
- GMDS (GDP-mannose 4,6-dehydratase)
- H2BC8 (H2B clustered histone 8)
- IDUA (alpha-L-iduronidase)
- IMPG1 (interphotoreceptor matrix proteoglycan 1)
- JMJD7 (jumonji domain containing 7)
- KCNF1 (potassium voltage-gated channel modifier subfamily F member 1)
- KLK3 (kallikrein related peptidase 3)
- LOC100507009
- MTA1 (metastasis associated 1)
- NPM1 (nucleophosmin 1)
- NPM3 (nucleophosmin/nucleoplasmin 3)
- NPRL3 (NPR3 like, GATOR1 complex subunit)
- NR2E3 (nuclear receptor subfamily 2 group E member 3)
- NRG1 (neuregulin 1)
- NUDT21 (nudix hydrolase 21)
- OR10J1 (olfactory receptor family 10 subfamily J member 1)
- POU4F2 (POU class 4 homeobox 2)
- PPP6R1 (protein phosphatase 6 regulatory subunit 1)
- PRKCI (protein kinase C iota)
- PVR (PVR cell adhesion molecule)
- RASSF2 (Ras association domain family member 2)
- SLC38A7 (solute carrier family 38 member 7)
- STUM (stum, mechanosensory transduction mediator homolog)
- SYNRG (synergin gamma)
- SYTL2 (synaptotagmin like 2)
- TBC1D1 (TBC1 domain family member 1)
- TMT1A (thiol methyltransferase 1A)
- TOR1AIP1 (torsin 1A interacting protein 1)
- ZNF821 (zinc finger protein 821)
- ZNF83 (zinc finger protein 83)
- ZNF862 (zinc finger protein 862)
